Organism: Homo sapiens
Source: Enrichr library TF-LOF Expression from GEO
Set type: genes differentially expressed after knockdown, knockout, mutation or overexpression of the named gene
Resource: http://www.ncbi.nlm.nih.gov/geo/

Up-regulated or higher (588):
AAMDC, ABO, ACAA2, ACAT2, ACOT7, ACP1, ACSL1, ACSL5, ACTA2, ACTG1, ACTN1, ACTR1A, ACTR1B, ADA, ADCY3, ADGRE5, ADI1, AGA, AGAP1, AGK, AGPAT1, AKAP1, AKR1C3, ALAS2, ALCAM,
ALDH1A1, ALDH3B1, ALDH4A1, ALDH7A1, ANAPC13, ANKHD1-EIF4EBP3, ANXA2, ANXA2P3, ANXA4, ANXA5, ANXA7, AP1S2, APEX2, ARIH2, ARL1, ARL2, ARL3, ARMCX1, ARMCX6, ARPC1A, ARPC2, ASAH1, ATF2, ATP5MC2, ATP6V0E1,
ATXN3, B3GNT1, B4GALT2, BACE2, BACH2, BAG1, BBX, BCL7C, BCLAF1, BEX1, BEX4, BLVRA, BNIP3L, BST2, C11orf71, CA1, CAD, CALB1, CALM3, CAP1, CARS2, CASP4, CASP6, CBFB, CBLB,
CCDC85B, CCDC90B, CCND2, CCR7, CD151, CD244, CD302, CD55, CD99, CDC25B, CDC42EP4, CDK16, CDK4, CDK8, CDKN1C, CDKN2A, CEBPD, CEBPZ, CENPB, CENPI, CFD, CHKA, CHL1, CITED1, CKAP4,
CKB, CLGN, CLTA, CLU, CMTM6, CNDP2, CNPY2, COLGALT1, COPS7A, COX16, COX5B, CPNE3, CPQ, CPT2, CPVL, CREG1, CRLF3, CRYBA2, CRYBG3, CRYZ, CS, CSF2RA, CSNK1A1, CSRP1, CSTA,
CSTB, CTDSP1, CTNNBL1, CTSB, CUL4B, CXADR, CXCL1, CYB5B, CYFIP1, CYP7B1, DAG1, DCAF7, DDX10, DDX54, DENND5A, DGLUCY, DGUOK, DHCR24, DHCR7, DHODH, DLGAP4, DLX4, DMAC2, DMP1, DSTN,
DSTNP2, DUSP14, DYNC1H1, DYNLT1, DYRK3, EDDM3B, EEA1, EEF1D, EEF1G, EGLN1, EHBP1, EIF4B, EIF4EBP1, EIF4G2, EIF5B, ELANE, ELF4, ELOB, ELOVL1, ELOVL6, ENAH, ENDOG, ENTPD6, EPAS1, ERLIN1,
ERLIN2, ETV2, EVI2B, FAAP100, FADD, FADS3, FAM107A, FAM171A1, FAM222B, FAT1, FBL, FBN1, FBXO11, FBXO21, FBXO28, FBXW4, FH, FJX1, FKBP1A, FKBP9, FLJ22536, FLOT1, FMO5, FNBP1, FTO,
FTSJ3, FUT4, FUT8, FXYD5, FZD3, FZD7, G0S2, G3BP2, G6PC3, GAB1, GABARAP, GALC, GALNT10, GALNT11, GAS2, GATAD1, GATM, GBA1, GGCX, GIPC1, GJB1, GLRX2, GM2A, GM527, GMFB,
GNG7, GNRHR, GPAA1, GPX1, GPX4, GRHPR, GRN, GRPEL1, GSTM1, GSTP1, GTF2H2C_2, H2AC25, H2AX, H2AZ2, H2BW4P, H3-3B, HABP4, HADH, HADHA, HADHB, HDHD5, HDLBP, HLA-A, HLA-C, HLA-DPA1,
HLA-DQA2, HLA-E, HMGB3P1, HMGN3, HMOX1, HOXA10, HSBP1, HSPB1, HTATIP2, HYI, HYPK, ID4, IDH1, IDH2, IFI27, IFITM1, IGFBP7, IL9, IMPDH1, INPP5A, INSIG1, INVS, IP6K2, IPO7, IQCH,
IQGAP1, ITGAE, ITGB1BP1, JAG1, KAT7, KCNK1, KCNQ1DN, KCTD12, KDELR2, KIAA0040, KIAA0586, KLF11, KMT2D, KPNA1, LAMP2, LAPTM4A, LAPTM4B, LARGE1, LDLRAP1, LEPROT, LHFPL6, LIG3, LIMK1, LITAF, LOC388344,
LOC440434, LOC729599, LOC729998, LRP3, LSM6, LSM7, LYN, LYPLA2P1, LYRM2, MAN2B1, MAP3K20, MAP4, MAPK6, MAPKAP1, MARCHF8, MEA1, MECOM, MEGF9, MEX3C, MFAP3L, MFHAS1, MGAT5, MID1, MIF, MLEC,
MLX, MOB1A, MPO, MPRIP, MRPS2, MRPS26, MSMO1, MT1E, MT1X, MT2A, MTF1, MUC1, MYL5, MYRIP, MZT2A, NAA60, NAGK, NAGLU, NAMPT, NAP1L1, NARS2, NCALD, NCF4, NCKAP1, NDUFAF3,
NFE2L3, NFIL3, NGRN, NMT2, NOMO3, NPR3, NPRL3, NRF1, NTAN1, NTAQ1, NUBP1, NUCKS1, OGG1, OPN3, PACS2, PAH, PAPOLA, PBK, PCK1, PCNX1, PDCD5, PDE3B, PDLIM5, PEA15, PEBP1,
PEMT, PEX19, PF4, PF4V1, PFDN2, PFKP, PGM3, PGRMC1, PHACTR2, PHF13, PHKB, PHLDA2, PHYH, PIGA, PINK1, PKIA, PLA2G12A, PLCL2, PLD3, PLOD3, PLP2, PLTP, PLXNC1, PMVK, PNPLA6,
POFUT1, POGK, POLR2D, POLR3G, PPBP, PPP1R3D, PPP3CB, PRKACA, PRKAR2B, PRKRA, PRRG4, PTGER3, PTGS1, PTTG1IP, PYGL, QDPR, R3HDM2, RAB13, RAB14, RAB2A, RAB5A, RALA, RARRES1, RBCK1, RBFOX2,
RBM15B, RETSAT, RFC5, RFTN1, RHOBTB3, RHOC, RHOQ, RIN3, RIOX2, RNF130, RNF41, RNF43, ROBO1, RP2, RP6-213H19.1, RPL13, RPL15, RPL27, RPL32, RPL36, RPS27L, RPS4X, RRAGC, RRAGD, RTCA,
RTL8A, RTL8C, RUNX1, RUNX3, S100A10, S100A11, SCAMP3, SCARB2, SDHAP1, SEC23A, SELENBP1, SEM1, SEMA4C, SENP5, SEPTIN5, SERF1B, SERTAD3, SH3GLB1, SHC1, SI, SIAH1, SKAP2, SLC11A1, SLC17A9, SLC25A21,
SLC25A24, SLC2A4RG, SLC35D1, SLC35F2, SLC38A7, SLC39A6, SLC9A1, SLC9A6, SLCO4C1, SMCO4, SNF8, SNN, SNRPE, SNTB1, SNX16, SNX24, SOAT1, SOD2, SOX2, SPAG7, SPC25, SPG21, SPOP, SPRY2, SQSTM1,
SRGN, SRI, SRR, STAB1, STAP1, STK3, STK39, STMN1, SUCLG2, SUMO2, SUMO4, SYBU, SZRD1, TAF10, TAF7L, TAX1BP3, TBCB, TBL2, TCEAL4, TCEAL9, TFR2, TGFBRAP1, THRC, TIMM17B, TK2,
TLE1, TMED9, TMEM11, TMEM123, TMEM164, TMEM177, TMEM243, TMEM43, TMEM97, TMSB10, TNFRSF1A, TNIP2, TNPO1, TOMM7, TOX, TP53I3, TP53TG1, TPD52, TRAF4, TRIM16, TRIM23, TRIM34, TRIM44, TRIOBP, TRIP13,
TSEN34, TSLIG3A, TSR3, TUBB6, TWF1, TXN, TXNDC5, TXNRD2, TXNRD3, UBAP2L, UCHL3, UCKL1, UGDH, ULK2, UNC13C, UNG, URI1, UXS1, VAMP3, VCL, VIM, VKORC1, VPS35, WASHC3, WDR1,
WDR3, WSB2, YARS2, ZC3H7B, ZCCHC24, ZDHHC14, ZDHHC24, ZFP677, ZMAT3, ZNF189, ZNF395, ZNF783, ZSCAN4

Down-regulated or lower (518):
SH3BGRL3, GAPDH, LEPROTL1, MRPL33, DMBT1, ENSA, RABL3, CCDC28A, HBG2, EIF2B1, DCAF6, OPA1, SMURF2, MSH3, SCAND2P, CRACR2B, HERPUD1, KRT18P38, GABARAPL2, FHL2, HNRNPA1P10, MTDH, HLTF, TRAC, SLC38A2,
ASF1A, TIPRL, RAB27A, DMAC2L, FLT4, UCHL5, SLK, PPA2, YWHAB, TBCE, TFRC, ASNS, AHCYL2, ABLIM1, MTMR2, OAZ1, MRPL19, GYPA, TRAK2, CEP162, DNAJC10, CNOT4, RSAD2, POU4F1, SDAD1,
SHCBP1, MYL4, WDR76, OSBPL2, S100A6, TBPL1, HSPA13, ATP5F1C, PQBP1, UROD, TULP3, SCN2A, BLVRB, PPP3CC, ZNF813, DPM1, SPART, C2orf68, C1D, SHFL, ATP8A2, CISH, MTF2, NR2F6, BECN1,
RAD51, HARS1, RFC1, VAMP5, PCBP2, SLC50A1, CDK1, OIP5, TTC22, FOXO3B, PSMD4, ARG2, THEMIS2, LDAH, AQP3, 2700050L05RIK, PNP, DPY19L1, PARG, LAPTM5, SNX3, GCN1, SEC22B, CBX2, ST6GALNAC4,
PRIM1, PAQR3, TEX261, RTN4, CHMP2B, SRGAP2, UBXN1, HIPK1, AIDA, RAD51B, COMT, SAR1A, LIMS1, CA2, DCLRE1A, OSTM1, EWSR1, NDUFA8, SEC62, LIG4, CCDC47, RAP1B, NIF3L1, SLC38A1, PTP4A1,
SLC35A2, LRP10, RRP15, PROM1, TMEM45A, GET3, ZNF148, MAG, ENO1, BEX3, FIS1, ZXDC, CRKL, NIPSNAP2, PRDX2, AZIN1, HMGXB3, MMADHC, JPT2, MRS2, RFC5, SPAG9, SLC6A8, VBP1, IARS1,
CD69, EIF1AX, ARL6IP1, DMTN, ID1, CDK9, YJU2, CARS1, FDXR, STAM, NEO1, CAPZA2, EIF4A3, RAD52, ARL4A, SIRPA, CCZ1B, ATF5, ZNF410, NRIP3, WASF1, AMZ2, HCN3, RNASEH2B, CCS,
EPCAM, RNF13, CA8, INTS13, TRMT1L, CTSL, MACIR, TMEM151B, ARMC8, CLIC4, 1810043H04RIK, DHODH, BBC3, MRPL20, PDGFRB, METAP2, MAP9, TXNDC9, LINS1, CCHCR1, VDAC3, PECR, AMD1, DLC1, KCNAB2,
HMBS, GRB10, GINS2, SPON1, FMR1NB, PIK3CB, TUBA4A, UVRAG, S1PR2, SMN2, RAP1GAP, DDX46, RBM14, REEP5, TGM2, TRIM14, STOM, NCAPH, SAE1, CD47, ZNF329, RDH11, LIMK2, MRPL49, MFSD6,
NUDC, MYLIP, SS18L2, BMP7, SPIN2B, CACNA2D2, SMPDL3B, SERINC3, GRSF1, G3BP1, NAA50, KLK3, KLF9, RGS10, DRAM1, PSMD13, PMAIP1, IGKV1D-8, MAP4K1, LILRB1, IFT25, EIF2B2, BCL11A, PPP4R3A, CYC1,
SPNS1, ELOVL5, MBP, RPIA, TARS1, SRPK2, VSNL1, GLRX5, SNRPC, KDM5B, TIA1, KLF13, TCF4, CDC27, IDH3B, DNASE1L1, PRPF40A, SUMO1, MARCHF3, A4GALT, EXOSC9, ZNF460, IKZF1, RHAG, TMX4,
PROS1, NCOA1, SSX2IP, RANBP1, SRPK3, KCNJ4, SKIC8, PSMA5, DNAJB6, KBTBD4, SUMO3, MED6, TXNL1, SERPINI1, VEGFA, SLC4A1, CERS6, DPM2, FUBP1, PI4K2A, HOOK1, HNRNPA1, CNOT8, SCRN1, FADS2,
FTLP3, PLCE1, YIPF6, ENOSF1, MIEF1, DTX3, LMNA, EIF5, TTLL2, N4BP2L1, TUBGCP2, WDR74, HSD17B6, AGFG1, RBM48, HNRNPF, RAB22A, ISG20, FSTL1, RYK, PCBP1, ASTN2, PCNP, FTSJ1, RHD,
USP45, PSMD9, ATP6V1A, SAP30, MOSPD1, BUB3, NET1, RBM22, PRPF18, MMD, GLRX, GMPR2, AAGAB, POLR2E, SERP1, IER2, RHCE, C5orf22, MAP2K3, ACLY, ASB1, COMMD3, NPAS3, KLHDC8A, YME1L1,
MINPP1, TAF5L, SEC14L2, AURKA, PPP2R5B, LXN, HSPH1, TIMM17A, SOX14, ZNF277, CDC40, COL6A2, CD46, SH3BGRL, MBNL2, KLHL20, HBZ, RFPL2, SLC31A1, MANSC1, ZNF32, HSP90B1, STAMBP, DUOX1, ACD,
PCMT1, TBX2, USP39, PDCD4, ABCE1, CFLAR, TACC1, MFN2, NT5E, RCN1, GYPB, CC2D2B, CWF19L1, RARS1, EBNA1BP2, API5, TMEM14A, GTPBP4, DTL, NUDT15, APC, CD52, EXOSC4, SORT1, YBX1,
PKP4, H1-0, PSMD6, ATXN10, PIGF, HPS1, XRCC5, AK4, APOBEC3G, ZMYM5, COL13A1, FADS1, SNCA, GNAS, GMNN, LCORL, ID2B, EIF4A1, ITGB3BP, TPM1, UBE2B, SLC2A1, GYPC, S100A4, LDHB,
UBE2D3, EAF2, PTP4A2, NMT1, DUSP1, MAP1LC3C, BTF3, BBLN, GSTO1, BCL2L1, TLR2, ATPAF2, PSMC2, DAPK2, MARCKSL1, MRPL58, MST1, GDF15, DUT, ZEB1, FBXO34, TOR1B, ATP1A1, ANKRD49, DDIT4,
TK1, SRP72, NME1-NME2, RAC1, USP1, IDH3G, NSF, SLC6A12, PPP1CB, RAD23B, METTL9, PDE8A, APOBEC2, P2RY10, SMYD2, ZNF544, CYP51A1, CYCS, ABCF2, HSP90AA1, DHRS7B, PLEK2, C10orf95, RAB6B, ZNF266,
CUL5, LOC646756, SPINT2, MRPS28, HOXD13, ASMTL, NUP160, DPY30, AMMECR1, CUL2, HNRNPD, SRP9, B3GNT2, LOC100293559, MBOAT2, ARFIP2, FBXO3, CAST, SLC30A9, METTL13, TUBB2B, TGFBR2, DHFR, KRT16, POLR1C,
IFT20, MACROH2A1, GABRA2, MFSD11, MYCBP, TUBB2A, EIF1, ZNF268, EIF1AY, CCN4, INTS7, BNIP3, MPDU1, GTF2B, TCAF1, WTAP, RGCC, ZNF10

Gene list: znf148 21828133 erythroblast lof human gpl571 gse31092
Study: GSE31092
